IL31
Homo sapiens, Harmonizome dataset LINCS L1000 CMAP CRISPR Knockout Consensus Signatures

Link: https://ncbi.nlm.nih.gov/gene/386653
Set type: gene perturbation
Association: gene-gene associations by differential expression of gene A following perturbation of gene B
Measurement: gene expression by L1000 assay

Increased expression (250):
GNAS, KRT18, AUTS2, SOX11, SPARC, REEP1, DNAJC12, AGR2, TCTA, FIS1, BCL6, BCL7B, RGS5, KLHL41, SETD5, IFRD2, DNAJA3, PRPF4, RNF130, TNNC1, SORL1, TNIK, CACNA2D2, DLK1, SOBP,
FHL1, PDE4DIP, EIF4H, MB, LRIG1, MYL6B, DMTF1, LTF, ACTA1, SIRT3, FRY, SFTPB, PTK2, TLR4, DHCR7, GPC4, PTCH1, KCNS3, GUSBP3, ABAT, BUD23, IFITM3, MAP7, POLR2I, MAGED1,
IL13RA2, CPVL, TTN, TGFBR2, RAD23B, CDS1, SERPINA1, KCNE4, MYO5C, RETREG1, KDM5D, EPCAM, ANOS1, COG7, LIMCH1, MSX1, FGFR1, SULT1A1, MYBPC1, UBL3, CDC20, LGR5, SELENOP, MYL1, ZBTB20,
MGP, CADPS2, SMPX, MBD1, ACTN2, C5AR1, AK1, MPO, CST7, USP13, MPZL2, ASPN, TLE4, IRS2, AZGP1, ADGRF5, COQ8A, SYCP2, RYR1, SFTPD, TNNC2, SAMD4A, PKD1P1, TNNI1, TENT5A,
GRIA2, SYNE1, TGM2, FKBP10, EXPH5, SPINK2, FGF9, CLU, ZNF83, CUX1, AQP1, SFTPA2, SLC24A3, ZKSCAN1, BGN, POMZP3, DIXDC1, HEY1, MYL2, NPIPB3, CEBPA, NPIPA1, SH3BP4, C1QTNF3, CACNA1D,
LONP2, IFITM1, GABARAPL1, PROM1, NKTR, WDR19, GANAB, FILIP1L, MYH3, PRKCZ, ZNF721, NELFCD, CD302, SIAH2, PCCA, ZBTB38, ATP2A1, GUCY1A1, SEMA3C, PCP4, RASSF2, DYNLL1, ARPC1B, GUSB, MLF1,
GALNT14, CD200, BSPRY, COL10A1, SMARCA1, SPARCL1, TSPAN13, SORBS1, CSAD, POLR2L, TBL2, EIF1AY, NKX2-1, FUCA1, GOLM1, DENND3, SUZ12, GOLGA8A, ICA1, EPRS1, LGALS3BP, ZW10, YBX3, A2M, PCLAF,
MYH2, TSC22D1, EFHC1, MET, HACD1, SETBP1, HMBOX1, BMP4, NFIB, ERBB2, CCNG1, CLDN3, LMO2, CSRP3, ERGIC3, DHFR, ZNF160, SH3BGR, RIC8A, PDLIM3, TBC1D1, ZFP36L1, LDLRAD4, PDLIM5, BBS1,
CST1, BBOF1, NASP, ANXA3, MLPH, NME4, F13A1, PUF60, AMPD3, TLE2, ANKRD10, CD99, PLCB4, SCG5, GYG1, GTF2H2B, CAVIN2, CSF3R, SCNN1A, MYL11, ALDH1A1, SNHG32, USP47, MAP9, TULP3,
SIDT2, NFKB2, FMO3, TPM3, TMEM47, PILRB, AMACR, ADCY2, TBC1D8, CSF1R, PGC, KMT2A, COL4A5, HLA-A, ZNF44, POLR2J4, SLCO2B1, ITGBL1, G6PD, DEAF1, ABCC3, GASK1B, ELP5, ABHD11, ATP9A

Decreased expression (248):
CNN3, SPINK1, CYP1B1, ADM, S100A9, TIMM22, H2BC5, CDH1, CSTA, IGF2BP3, HS2ST1, KRT14, PI3, PDZK1IP1, H2AC6, CD40, RRS1, AQP3, LY6D, TLE1, CEACAM7, KLK11, THBS1, JCHAIN, EVI2A,
CXCL8, MAGEA3, KLK10, PFKL, CALML3, MARCKS, KRT13, GLOD4, TRIB2, ALOX5, MDFIC, LCN2, KRT17, KLK7, CCR2, MAL, GPNMB, H1-2, UPP1, F2RL1, DPYD, DHRS9, NIBAN1, CLCA4, CASP10,
LGALS4, CAMK2N1, CXCL11, CLTB, S100A8, KRT23, GJA1, LY96, PHLDA1, TSPO, SERPINB2, GLUD1, TRIM29, KRT6B, AK4, CASP1, KLK8, SST, S100A12, DUOX2, PCOLCE2, MT1X, MZB1, KAT2B, EMP3,
DDX3X, FABP5, CRELD2, ZFP36L2, MMP12, GUCY2C, GALC, CXCL14, CD38, KRT15, GSTA1, H2BC9, RARRES1, GATM, HDAC9, TCN1, GPX2, CRABP2, TMEM14A, PKP1, ADAM10, IFI44, RGS4, OLFM4, IFI16,
SPRR1A, GCNT3, TMEM158, PDE2A, P2RX5, CA12, MMD, SNAI2, FST, MT1G, MT1H, GATA6, SPRR1B, GNG11, ITGAE, FMO1, COMMD3, NTS, OPTN, CDH3, CYBA, FGFBP1, TMEM45A, SOAT1, VTCN1,
KLK13, ALDH3B2, RGS20, SLC30A1, PDLIM4, CEP15, SOCS2, COL15A1, SERPINB3, CALB2, IKZF1, ZNF395, AHNAK, BTG1, STEAP1, SERPINB5, KRT16, IKBKE, PUDP, IGFBP5, NFATC3, LAD1, UGCG, EIF5A, ELF3,
SAMHD1, SEL1L, ARF6, UPK1B, ATP6V1D, MUC5B, PPP1R3C, GABRP, DHRS2, CRISP3, MT1HL1, DNMT3A, PLK1, SQOR, ANXA1, MX1, COXFA4L2, NPTX1, SLC25A24, ATP5MC1, DUSP5, MT1E, ACSL4, DCK, ZEB2,
LGALS1, SERPINE2, BBOX1, SNRNP40, CPOX, CD48, IFI6, PHACTR1, AHNAK2, ICAM2, REG1A, MCOLN1, ALDOB, KRT10, INA, RABGGTB, CD59, CTSS, ANKRD46, CTSK, NREP, FGFR3, NEDD4, PRSS3, CPQ,
TUBB2A, RND3, MPHOSPH6, TP63, PIR, LYPLA1, MBOAT2, IVL, TSPAN14, SOX10, SLC9A6, SATB2, EMP1, STX3, CCNA1, DDX60, PLPPR4, HSD11B2, HERPUD1, FSD1, TFRC, CAPZA2, APOBEC3G, MICB, ADIRF,
DEFB1, ACADM, SLC6A14, MX2, GREM1, H2AC14, SMC1A, PMEL, BCL10, PLBD1, IDO1, DPP4, CA4, FXYD3, KRT6A, DNAJA2, SCPEP1, ANXA10, PHB1, CRIM1, OSTF1, OGFRL1, PEX2
